Organism: Homo sapiens
Source: ChEA3 benchmark signatures
Content: genes that go up after a single transcription factor is knocked out, knocked down or overexpressed (GEO study)

Genes (282):
ABRACL, ACTG1, ACTN4, ACTR2, ACVR2B, ADAM10, AFAP1, AGPAT4, AHNAK, AJUBA, ALS2, AMOT, AP1G1, AP2B1, APLP2, APOE, APP, APPBP2, ARHGAP35, ARHGEF12, ARL4C, ARL6IP1, ARRDC3, ARRDC4, ATP11A,
ATP13A3, ATP1A1, ATP2A2, ATP5F1C, ATP6V1B2, ATP6V1C1, B3GNT7, BCAT2, BCOR, BLTP1, CALD1, CALM3, CALR, CAPNS1, CCN1, CCND1, CD164, CD47, CD99, CDC50A, CDH2, CDK16, CDK6, CDON, CGNL1,
CHD3, CLIP2, CLSTN1, CLSTN3, COL26A1, COL4A1, COL4A2, COL4A5, CPT1A, CSDE1, CTDSP2, CYFIP1, DAAM1, DCAF7, DCTN1, DDB1, DDX17, DEGS1, DLK1, DNAJA1, DNMT3A, DOCK7, DPYSL2, DYNC1H1, DYNLL1,
EFHD1, EGR1, EIF4EBP2, EIF4H, ENTPD4, EPB41L2, ETS1, FBN1, FBN2, FLNA, FOXK1, FREM2, FSTL1, FTH1, FZD9, GANAB, GAPDH, GFPT1, GLG1, GMFB, GNAI1, GNAS, GNB1, GNS, GOLGA3,
GPC4, GPX3, GRSF1, GSTP1, GTF2IP1, GTF2IP4, GXYLT1, HERC2, HIF1A, HIPK2, HMGN1, HNRNPA2B1, HNRNPA3, HNRNPH1, HNRNPM, HNRNPR, HNRNPUL2-BSCL2, HOMER2, HOOK1, HSP90B1, HSPA8, HUWE1, ID2, ID3, IFI6,
IFITM1, IFITM3, IGF1R, IGF2, IGF2R, IGFBP2, IL6R, IL6ST, IQGAP2, IRF2BP2, ITGB1, JPT2, KIF1B, KIF5B, KTN1, LAMB1, LAMP2, LDHA, LIMCH1, LNPEP, LTBP1, MAGED2, MAMDC2, MARCKSL1, MBOAT2,
MDK, MKLN1, MOB1B, MPZL1, MSN, MT-ATP6, MT-ATP8, MT-CO2, MT-CO3, MT-CYB, MT-ND1, MT-ND2, MT-ND3, MXRA7, MYH9, MYL6, NCBP2, NEO1, NEURL1B, NFE2L1, NMNAT2, NOMO1, NONO, NOTCH2, NPTN,
NSD1, NT5C2, PABPC1L, PAFAH1B1, PANK3, PAX7, PBX1, PBX2P1, PDCD4, PDHB, PGAP1, PGD, PGK1, PKM, PLXNB2, POLR2A, PPP1R14C, PRDX3, PRKAR1A, PRPF8, PRRC2B, PTGFRN, PXDN, PYGB, QSOX2,
RAB5B, RALGPS2, RAP2A, RBFOX2, RCBTB1, RCN2, RFLNA, RGPD6, ROCK2, SAR1A, SCARB2, SCRN1, SCUBE3, SDC2, SEC14L1, SEC23A, SECISBP2L, SEL1L3, SEPTIN11, SEPTIN7, SERINC1, SLC25A21, SLC25A24, SLC26A2, SLC5A3,
SLC7A5, SMARCA4, SMIM29, SNRNP200, SORT1, SOX11, SPINT2, SPTAN1, SPTBN1, SRSF3, SS18, SSR3, ST13, ST6GAL1, STAT1, STAU1, SUCO, SULF2, SUN1, SUN2, TBC1D16, TLN1, TMEM59, TMEM87B, TNFRSF10B,
TNFRSF10D, TNRC18, TNS3, TOP2B, TP53INP1, TPM2, TRA2A, TRIM44, TSPAN3, TSPAN9, TTYH3, TUBA1A, TWSG1, TXNRD1, UBA1, UBB, UBE2H, USP22, UTRN, VCL, VCP, WWC3, XPR1, YES1, YWHAB,
YWHAE, YWHAZ, ZC3H13, ZFHX3, ZNF106, ZNF217, ZNF618

Experiment: PAX7 OE H9 HUMAN GSE98976 MESOD RNASEQ UP
